Gene set: Pyridoxine_A-172
Species: Homo sapiens
Database: Harmonizome dataset Tahoe Therapeutics Tahoe 100M Perturbation Atlas
Description: Pyridoxine perturbation in A-172 cell line (Tahoe Therapeutics)
Set type: drug perturbation
Association: gene-drug perturbation associations by differential expression of gene following drug perturbation
Measurement: gene expression by RNA-seq

Increased expression (100):
IGFBP3, SPARC, CDH13, VIM, ADAMTS6, AKAP12, TRIO, SLC39A11, COL5A1, EGFR, AHNAK, KCNQ5, HSP90B1, POTEF, FN1, PBX3, CACNA2D3, TPM4, PODXL, MAP1B, ABL2, HDAC9, ASPH, CALR, CANX,
MACF1, GBE1, EFNA5, P4HB, ABI3BP, CENPF, GAPDH, CSTB, RPS6KA2, HSP90AB1, TPM3, ANKRD11, DCLK2, PDIA3, PKM, PTPN14, SPDL1, IFIT2, ABCA1, DGKG, MSN, RND3, FLT1, DSPP, ENO1,
CYTH3, DST, S100A10, PRKAG2, IGF2BP2, SORBS2, NDRG1, SEPTIN7, TAGLN2, SIPA1L3, PLOD2, COPA, LRRFIP1, PALM2AKAP2, MSI2, LAMC1, RABGEF1, ZC3HAV1, MAPKAP1, ADARB1, CUX1, FMN2, PDIA6, ZFP36L1, PEA15,
CDC42EP3, TIMP2, HERC4, HSPA9, PFN1, MCL1, ITGA3, GOLGB1, PLXNA2, CD59, DOCK5, FSTL1, XKR6, ANXA1, E2F7, AGAP1, PSMD14, NAV1, RASAL2, LMNA, SDCCAG8, FAM107B, LRRC17, ALCAM, MAP4K4

Decreased expression (100):
FBN1, DCBLD2, COL1A2, COL3A1, SOD2, MT2A, TMSB10, THBS2, LOXL2, DPYSL3, GPC6, SCD, PSD3, FNDC3B, NHS, CD44, ZBTB20, SERPINE2, FTH1, HLA-B, COL5A2, SLC25A37, SBF2, ATP13A3, STC1,
NAP1L1, FRMD5, ARL15, STAT1, TMOD1, OGA, POLR2A, PARP14, HLA-E, LRRC49, UBC, ANKRD10, AUTS2, NFKBIZ, WTAP, GLIS3, NT5C2, KIFAP3, TDRD7, ITGB1, TNFRSF10B, TRIM22, KLF7, TNIP1, PXDN,
SLC22A23, HLA-C, IGF2R, WDFY1, KDM3A, MEIS2, CTSB, P4HA2, RNF145, IFIH1, SLC6A6, ARL4C, OPTN, SDC4, AKT3, MTSS1, VPS13C, MARCHF6, APP, GLS2, GASK1B, GNGT1, ABI2, LOX, NAMPT,
NPR2, TPT1, WWTR1, SVIL, TRIM56, KIAA1217, DDX5, ADAR, CLU, PRKD3, SSBP2, ANK2, NF1, HSPA5, CAVIN1, MAP4, PRRX1, RHOQ, EHBP1, DDX17, MX2, SRPX, CLSTN2, IFI16, MAP3K5
